Compound Moz Dlx5 Craniofacial GSE134608 2
Mus musculus, Enrichr library RNAseq Automatic GEO Signatures Mouse

Study: GSE134608
Set type: genes differentially expressed between conditions of a GEO RNA-seq study

Up-regulated or higher (250):
Adamts9, Gm15452, Pcdhb17, Metap1, Strn3, Tmem132c, Ncoa4-ps, Gm6741, Runx1t1, Kcnj14, Ednra, Dach1, Plpp3, Itch, Obox3, Fgf10, Rps6kb1, Rai14, Usp45, Brms1l, Dr1, Hmga2, Mier3, Hcfc2, Zfp418,
Zfp84, Clcf1, Cpne9, Zfp58, Pou3f3, Cyb5d1, Fam76b, Zfp24, Fam91a1, Cdh11, Anp32e, Cacna1g, Fastkd5, Sox5, Gm10175, Pwwp2a, Sema7a, Tmed7, Akap8, Cwf19l2, Gm10182, St7, Smurf2, Tubgcp5, Fbxo33,
Rabgap1, Gm14117, Atp8b1, Hnrnph1, Gja5, Slitrk6, Hmgxb4, Napg, Cbfb, Tcf12, Zfp960, Ccnj, Abi1, Rnd3, E130114P18Rik, Fbxo11, Rbm48, Srsf10, St3gal4, Cask, Spin4, Rbm25, Synpo, 1700048O20Rik, Frem1,
Ric1, Adamts15, Col6a1, Ldb2, Tmem106b, Blm, Col23a1, Prrx1, Zfp712, Sec23a, Slc24a3, Cnot4, Ctdspl2, Gpt2, Sgms1, Lhx6, Rps6ka3, Washc4, Cdkal1, Tbx15, Arsk, Zscan26, Rbm12b2, Snapc1, Luc7l2,
Eya4, Gli1, Rnf6, Gm21092, Cnot7, Moap1, Dek, Cped1, Add3, Gm17052, Pi4k2b, Ap2m1-ps, Slc41a1, Sgk1, Plk4, Tnfaip6, Gm44126, Ints8, Man2a2, Crispld1, Nadk2, Max, Zfp658, Bclaf1, Gm12696,
Trim59, Rps6-ps4, Hus1, Six1, Raver2, Prickle2, Slc39a4, Chmp5, Mtmr6, Fubp1, Stat5b, Yes1, Tent4b, Zfp862-ps, Ccnd2, Pax9, Pip4p2, Inppl1, AW549877, Mbtd1, Slc38a2, Pcdh18, Mis12, Gm5641, Gm28036,
Gm38317, Col3a1, Srsf5, Lima1, Nup58, Zfp955b, Tent4a, Runx2, Sox7, Sobp, Slc25a26, Fli1, Aqr, Fubp3, Hsd3b6, Vegfa, Pappa, Fndc3c1, Rbm12b1, Gm5127, Xlr4b, Slc4a7, Irag1, Igdcc4, Ccnc,
Postn, Pik3r3, A830018L16Rik, Arfip1, Aebp2, Gm10052, Has2, Lix1, GM28038, Ndnf, Trappc8, Sfrp1, Zfp275, Gm20521, Eya1, Papola, Fzd4, Spidr, Tmc3, Fbxw11, Itga8, Ppig, Mtf2, Rps16-ps2, Efcab7,
Nfia, Msi2, Foxn2, Zfp770, Dhx15, Wsb1, Gm14667, Cep83, Polr3g, Mex3a, Kitl, Ptch1, Gigyf2, Tmpo, Apcdd1, Ireb2, Kif11, Mex3b, Rbmx, Sh3gl3, Nkap, Vegfd, Hccs, Galntl6, Tbl1x,
Dync1li2, Scml2, Dgcr8, Qki, Socs4, Nfrkb, Cmah, Dpp8, Zfp281, BC030336, Thap2, Zbtb35, GM20721, Smc5, Dnal1, Ythdc1, Pygo1, Igf1, Pdgfrb, Nhs, Zfp850, Pcdhb19, Gls, Pip5k1a, Glod4

Down-regulated or lower (246):
1700020L24Rik, Abhd15, Acat3, Acer2, Acot7, Afap1l2, Aldh1a3, Aldh1b1, Alg8, Apobec3, Apobr, Arg1, Arhgap22, Arsg, Arvcf, As3mt, Asb4, Asl, Atoh8, Atp13a2, Atp5mc1, Atp5mc2, Atp6v0e2, Barx1, Bbs7,
Bcam, Bglap3, Bgn, Bola1, Brinp1, C1qtnf12, C1ra, Cbfa2t3, Ccdc85a, Ccn2, Cd47, Cdk5rap1, Cers4, Cfap74, Chadl, Chchd2, Chst7, Cirbp, Ckb, Cldn5, Clns1a, Clta, Cox6a1, Coxfa4, Csf1r,
Cst3, Ctnnd2, Ctsd, Dapk3, Dars2, Dbi, Derl3, Dgkk, Dguok, Dlx3, Dlx4, Dmrta2, Dpysl3, Duxbl1, Dync1i1, Emc10, Enpp2, Epb41l4a, Erdr1x, Erg, Etfb, Exosc9, Faah, Fabp7, Fbln5,
Foxg1, Foxi2, Ftl1, Gab2, Galnt16, Garin5a, Gbx2, Gdf1, Gdpd5, Gemin4, Gjb3, Gm10275, Gm12896, Gm20472, Gm20482, Gm2237, Gm28043, Gm29216, Gm3468, Gm3488, Gm4366, Gm5617, Gm8281, Gm9843, Gng5,
Gpr153, Gpr50, Gria3, Grin3a, H2ax, Hacl2, Hand1, Hand2, Haus4, Hlx, Hspa4l, Htatip2, Ift27, Igfbpl1, Ildr2, Irx3, Irx4, Ism2, Itm2b, Kcna5, Klf2, Kpna2-ps, Krt19, Krt7, Leng9,
Lgr5, Lipt2, Tbx1, Lmo1, Lrpap1, Lrrc32, Ltbr, Lypd1, Malsu1, Manba, Marveld3, Mfge8, Mgat4b, Mios, Mogat2, Moxd1, Mrpl34, Mrpl57, Msx1, Msx2, Mvb12b, Myl7, Myo7a, Ncoa4, Ndufb11,
Neil2, Cnp, Nudt1, Nudt19, Numbl, Oaz1, Osgep, Osr2, Parvb, Pcdh10, Pcdhgb8, Pced1b, Pex39, Pitx1, Pkp3, Pla2g12a, Plekha6, Plekhf2, Plvap, Pnkp, Pnma2, Pnp, Ppp1r13l, Prnp, Ptgr3,
Ptpru, Ptprz1, Rab3b, Ramp2, Rasip1, Rcn3, Rec8, Rftn1, Rhob, Rnf223, Rnpepl1, RP24-560O24.2, Rpgrip1, Rpl13, Rpl23a-ps3, Rpl27-ps3, Rpl37rt, Rplp1, Rps11, Rps13, Rps15a, Rps20, Rps27a-ps3, Rps4l, Rps7,
Rsph3b, S100a10, S100a11, Cabp1, Sgsh, Shh, Sil1, Slc37a2, Slc43a2, Slc4a5, Smagp, Smoc1, Sox10, Srcin1, Stard10, Syt11, Sytl2, Tafa4, Tbc1d2, Tbx22, Tfcp2l1, Tha1, Tie1, Tjp3, Tlx1,
Tm7sf2, Tmem254, Tmem51, Tnfaip8l1, Tnfrsf11a, Tox2, Trim12a, Tshz1, Tspan13, Tubb2b, Tunar, Uchl1, Umad1, Ush1c, Vcp, Vim, Vwa1, Wnt4, Wnt6, Zbtb42, Zfp219
